Organism: Homo sapiens
Source: Enrichr library LINCS L1000 Chem Pert
Set type: genes differentially expressed after treatment with a drug or compound
Resource: https://clue.io/

Up-regulated or higher (18):
DNAH9 DSG2 CACNG4 TRIM13 GRID2 CDH3 C2CD5 CCL25 CPA4 UBQLN2 JUN CDHR1 ASRGL1 ERLIN1 RBM15B C5 CACNG5 MLLT11

Down-regulated or lower (12):
ELK4 CLINT1 EML3 OR2W1 AHNAK CENPC IGHM MELK NOLC1 HOXA11 PRPF18 HSPH1

Gene list: CPC014 HCC515 6H-BRD-K97764662-10.0
